# CRCGN015_MCF10A.TP53.M_24H:K04

Organism: Homo sapiens
Source: Harmonizome dataset Carcinogenome Chemical Perturbation Carcinogenicity Signatures
Set type: small molecule perturbation
Association: gene-small molecule perturbation associations by differential expression of gene following small molecule perturbation
Measurement: gene expression by L1000 assay

dimethoxane 98.8 um perturbation at 24 h in MCF10A.TP53.M (Carcinogenome)

Increased expression (33):
ST3GAL5, ST6GALNAC2, GNAI1, TRAP1, TBX2, STAMBP, NOSIP, CEBPD, SGCB, PHKA1, CCNA1, LGALSL, PHF21A, TMEM135, CHN1, PECR, LTA4H, NDUFB3, INAVA, IGSF3, ACBD3, MTARC1, KDM5B, SSBP2, TRIM39-RPP21,
WDR83OS, PELI2, EVL, DGUOK, ANKRD17, FAT2, RAB38, FOCAD

Decreased expression (38):
GRWD1, RNF167, ATF5, CCNB1, UFM1, NPDC1, CD44, C1QBP, FPGS, PSMB8, GFPT1, NUP88, CIAPIN1, SORBS3, PFN1, ACAA1, THAP11, CBR3, DTWD1, ZNF574, ELAC2, MIS12, HIF1A, PPP2R3C, LOXL1,
CRTAP, ARSJ, SERPINA4, CISH, ZNF646, BAALC, RAB23, SF3B4, CH25H, EIF5AL1, CYP2A6, FASN, APOL6
